CPC007 VCAP 6H-ncgc00183260-01-10.0
Homo sapiens, Enrichr library LINCS L1000 Chem Pert

Set type: genes differentially expressed after treatment with a drug or compound
Resource: https://clue.io/

Up-regulated or higher (37):
- TEAD3 (TEA domain transcription factor 3)
- CAD (carbamoyl-phosphate synthetase 2, aspartate transcarbamylase, and dihydroorotase)
- PPIA (peptidylprolyl isomerase A)
- ZNF84 (zinc finger protein 84)
- PPFIBP2 (PPFIB scaffold protein 2)
- APEH (acylaminoacyl-peptide hydrolase)
- SYTL2 (synaptotagmin like 2)
- TAF6 (TATA-box binding protein associated factor 6)
- DTNA (dystrobrevin alpha)
- BNIP3 (BCL2 interacting protein 3)
- ZP2 (zona pellucida glycoprotein 2)
- ZYX (zyxin)
- TBC1D1 (TBC1 domain family member 1)
- NPAS2 (neuronal PAS domain protein 2)
- ZNF93 (zinc finger protein 93)
- ZNRF4 (zinc and ring finger 4)
- POLR1HASP (POLR1H antisense, pseudogene)
- HMOX1 (heme oxygenase 1)
- ZNHIT1 (zinc finger HIT-type containing 1)
- HAVCR1 (hepatitis A virus cellular receptor 1)
- ZZEF1 (zinc finger ZZ-type and EF-hand domain containing 1)
- CDH3 (cadherin 3)
- HUNK (hormonally up-regulated Neu-associated kinase)
- IDUA (alpha-L-iduronidase)
- ZRSR2 (zinc finger CCCH-type, RNA binding motif and serine/arginine rich 2)
- ZPBP (zona pellucida binding protein)
- DLEC1 (DLEC1 cilia and flagella associated protein)
- ZSCAN12 (zinc finger and SCAN domain containing 12)
- SLC27A3 (solute carrier family 27 member 3)
- ZNF839 (zinc finger protein 839)
- IGHMBP2 (immunoglobulin mu DNA binding protein 2)
- FAH (fumarylacetoacetate hydrolase)
- ZSCAN16 (zinc finger and SCAN domain containing 16)
- NOX1 (NADPH oxidase 1)
- ZNHIT3 (zinc finger HIT-type containing 3)
- LHX1 (LIM homeobox 1)
- IFNGR1 (interferon gamma receptor 1)

Down-regulated or lower (17):
AP3S2, ARPP19, ATXN7L1, AZI2, BABAM2, BBX, BCL6, BTG3, CYB5B, DENND3, DLK2, F11R, FOXG1, HADHB, LINC00588, TARBP1, TNFRSF21
